Set: FBXL19-AS1-ASO_G0260852_02-DEGs
Species: Homo sapiens
Database: Enrichr library FANTOM6 lncRNA KD DEGs
Set type: genes differentially expressed after knockdown, knockout, mutation or overexpression of the named gene
Resource: https://fantom.gsc.riken.jp/6/

Up-regulated or higher (5):
- EXOSC6 (exosome component 6)
- LPXN (leupaxin)
- SNHG1 (small nucleolar RNA host gene 1)
- TMPO-AS1 (TMPO antisense RNA 1)
- ZNF530 (zinc finger protein 530)

Down-regulated or lower (39):
- AGPAT5 (1-acylglycerol-3-phosphate O-acyltransferase 5)
- AP3B1 (adaptor related protein complex 3 subunit beta 1)
- ARFGAP1 (ARF GTPase activating protein 1)
- CLASP1 (cytoplasmic linker associated protein 1)
- DAAM2 (dishevelled associated activator of morphogenesis 2)
- EIF4G3 (eukaryotic translation initiation factor 4 gamma 3)
- FAM20A (FAM20A golgi associated secretory pathway pseudokinase)
- FAM43A (family with sequence similarity 43 member A)
- FBXL19-AS1 (FBXL19 antisense RNA 1)
- FCHSD1 (FCH and double SH3 domains 1)
- FRZB (frizzled related protein)
- FSIP2-AS2 (FSIP2 antisense RNA 2)
- GAS6 (growth arrest specific 6)
- GULP1 (GULP PTB domain containing engulfment adaptor 1)
- HS1BP3 (HCLS1 binding protein 3)
- KIAA0319L (KIAA0319 like)
- KRTCAP2 (keratinocyte associated protein 2)
- LBH (LBH regulator of Wnt signaling pathway)
- LRCH3 (leucine rich repeats and calponin homology domain containing 3)
- LRRN4CL (LRRN4 C-terminal like)
- LYPD1 (LY6/PLAUR domain containing 1)
- NIPAL2 (NIPA like domain containing 2)
- NKTR (natural killer cell triggering receptor)
- NNMT (nicotinamide N-methyltransferase)
- P3H2 (prolyl 3-hydroxylase 2)
- PDE5A (phosphodiesterase 5A)
- PGPEP1 (pyroglutamyl-peptidase I)
- PLAG1 (PLAG1 zinc finger)
- PRKG1 (protein kinase cGMP-dependent 1)
- SERP2 (stress associated endoplasmic reticulum protein family member 2)
- SERPINF1 (serpin family F member 1)
- SNRK (SNF related kinase)
- ST20 (suppressor of tumorigenicity 20)
- ST20-MTHFS (ST20-MTHFS readthrough)
- TMEM38B (transmembrane protein 38B)
- TMEM65 (transmembrane protein 65)
- TRO (trophinin)
- TTC39C (tetratricopeptide repeat domain 39C)
- WDR25 (WD repeat domain 25)
